GSK2656157
Homo sapiens, Enrichr library Proteomics Drug Atlas 2023

Set type: proteins whose abundance changes after treatment with a compound
Resource: https://www.nature.com/articles/s41587-022-01539-0

Up-regulated or higher (143):
- ADGRF1 (adhesion G protein-coupled receptor F1)
- ADIRF (adipogenesis regulatory factor)
- AKNA (AT-hook transcription factor)
- AKR1C3 (aldo-keto reductase family 1 member C3)
- ALPK3 (alpha kinase 3)
- ANKRD24 (ankyrin repeat domain 24)
- ARHGAP44 (Rho GTPase activating protein 44)
- ARHGEF2 (Rho/Rac guanine nucleotide exchange factor 2)
- ASNS (asparagine synthetase (glutamine-hydrolyzing))
- ATF6 (activating transcription factor 6)
- ATXN2 (ataxin 2)
- AXL (AXL receptor tyrosine kinase)
- BCAR3 (BCAR3 adaptor protein, NSP family member)
- BFAR (bifunctional apoptosis regulator)
- CALB2 (calbindin 2)
- CBLC (Cbl proto-oncogene C)
- CDC42EP1 (CDC42 effector protein 1)
- CEBPB (CCAAT enhancer binding protein beta)
- CES2 (carboxylesterase 2)
- CSNK1G3 (casein kinase 1 gamma 3)
- CTHRC1 (collagen triple helix repeat containing 1)
- DENND5A (DENN domain containing 5A)
- DHRS3 (dehydrogenase/reductase 3)
- EIF4EBP1 (eukaryotic translation initiation factor 4E binding protein 1)
- ERRFI1 (ERBB receptor feedback inhibitor 1)
- F3 (coagulation factor III, tissue factor)
- FAM241A (family with sequence similarity 241 member A)
- FBRSL1 (fibrosin like 1)
- FGF19 (fibroblast growth factor 19)
- FGFBP1 (fibroblast growth factor binding protein 1)
- FHL2 (four and a half LIM domains 2)
- FOSL1 (FOS like 1, AP-1 transcription factor subunit)
- FUBP1 (far upstream element binding protein 1)
- GAS6 (growth arrest specific 6)
- GGACT (gamma-glutamylamine cyclotransferase)
- GLRX2 (glutaredoxin 2)
- GPATCH3 (G-patch domain containing 3)
- GPT2 (glutamic--pyruvic transaminase 2)
- GTPBP2 (GTP binding protein 2)
- HAX1 (HCLS1 associated protein X-1)
- ID1 (inhibitor of DNA binding 1)
- IFFO1 (intermediate filament family orphan 1)
- IFRD1 (interferon related developmental regulator 1)
- ITGA1 (integrin subunit alpha 1)
- JUNB (JunB proto-oncogene, AP-1 transcription factor subunit)
- KCNN4 (potassium calcium-activated channel subfamily N member 4)
- KIAA1191 (KIAA1191)
- KLF10 (KLF transcription factor 10)
- KLK6 (kallikrein related peptidase 6)
- KRT222 (keratin 222)
- LAMC2 (laminin subunit gamma 2)
- LRRC8D (leucine rich repeat containing 8 VRAC subunit D)
- LRRFIP1 (LRR binding FLII interacting protein 1)
- LTBP3 (latent transforming growth factor beta binding protein 3)
- MACF1 (microtubule actin crosslinking factor 1)
- MALT1 (MALT1 paracaspase)
- MAP1B (microtubule associated protein 1B)
- MAP3K20 (mitogen-activated protein kinase kinase kinase 20)
- MCFD2 (multiple coagulation factor deficiency 2, ER cargo receptor complex subunit)
- METTL22 (methyltransferase 22, Kin17 lysine)
- MICAL2 (microtubule associated monooxygenase, calponin and LIM domain containing 2)
- MLPH (melanophilin)
- MOCOS (molybdenum cofactor sulfurase)
- MORC4 (MORC family CW-type zinc finger 4)
- MTR (5-methyltetrahydrofolate-homocysteine methyltransferase)
- MYC (MYC proto-oncogene, bHLH transcription factor)
- NABP1 (nucleic acid binding protein 1)
- NAGS (N-acetylglutamate synthase)
- NAV3 (neuron navigator 3)
- NGFR (nerve growth factor receptor)
- NIBAN1 (niban apoptosis regulator 1)
- NRP1 (neuropilin 1)
- OBSL1 (obscurin like cytoskeletal adaptor 1)
- OGFOD3 (2-oxoglutarate and iron dependent oxygenase domain containing 3)
- PCK2 (phosphoenolpyruvate carboxykinase 2, mitochondrial)
- PDE2A (phosphodiesterase 2A)
- PHLDA2 (pleckstrin homology like domain family A member 2)
- PLAU (plasminogen activator, urokinase)
- PLAUR (plasminogen activator, urokinase receptor)
- PLIN2 (perilipin 2)
- PPP1R15B (protein phosphatase 1 regulatory subunit 15B)
- PPRC1 (PPARG related coactivator 1)
- PRDM15 (PR/SET domain 15)
- PRDM4 (PR/SET domain 4)
- PRSS8 (serine protease 8)
- PSAT1 (phosphoserine aminotransferase 1)
- PWWP3A (PWWP domain containing 3A, DNA repair factor)
- PXN (paxillin)
- R3HDM4 (R3H domain containing 4)
- RAPGEF5 (Rap guanine nucleotide exchange factor 5)
- RBCK1 (RANBP2-type and C3HC4-type zinc finger containing 1)
- RFFL (ring finger and FYVE like domain containing E3 ubiquitin protein ligase)
- RIOK3 (RIO kinase 3)
- RNF115 (ring finger protein 115)
- RPGR (retinitis pigmentosa GTPase regulator)
- RUBCN (rubicon autophagy regulator)
- S100A14 (S100 calcium binding protein A14)
- SATB2 (SATB homeobox 2)
- SDC4 (syndecan 4)
- SERPINB8 (serpin family B member 8)
- SERPINE1 (serpin family E member 1)
- SH3KBP1 (SH3 domain containing kinase binding protein 1)
- SLC1A4 (solute carrier family 1 member 4)
- SLC20A1 (solute carrier family 20 member 1)
- SLC25A16 (solute carrier family 25 member 16)
- SLC3A2 (solute carrier family 3 member 2)
- SLC7A1 (solute carrier family 7 member 1)
- SLC7A11 (solute carrier family 7 member 11)
- SLC7A2 (solute carrier family 7 member 2)
- SLC7A5 (solute carrier family 7 member 5)
- SLC7A6 (solute carrier family 7 member 6)
- SLFN5 (schlafen family member 5)
- SMURF2 (SMAD specific E3 ubiquitin protein ligase 2)
- SPIN4 (spindlin family member 4)
- SPRY4 (sprouty RTK signaling antagonist 4)
- STEAP1 (STEAP family member 1)
- SYTL3 (synaptotagmin like 3)
- TACSTD2 (tumor associated calcium signal transducer 2)
- TAF4B (TATA-box binding protein associated factor 4b)
- TAPT1 (transmembrane anterior posterior transformation 1)
- TMEM39A (transmembrane protein 39A)
- TMEM87B (transmembrane protein 87B)
- TOX2 (TOX high mobility group box family member 2)
- TPK1 (thiamin pyrophosphokinase 1)
- TRIB3 (tribbles pseudokinase 3)
- TRIM36 (tripartite motif containing 36)
- TRIM8 (tripartite motif containing 8)
- TRMT2B (tRNA methyltransferase 2B)
- TSPAN14 (tetraspanin 14)
- TUBE1 (tubulin epsilon 1)
- UPP1 (uridine phosphorylase 1)
- VGF (VGF nerve growth factor inducible)
- WWC1 (WW and C2 domain containing 1)
- ZBTB14 (zinc finger and BTB domain containing 14)
- ZCCHC8 (zinc finger CCHC-type containing 8)
- ZFP36 (ZFP36 zinc finger CCCH-type)
- ZFP36L1 (ZFP36 like 1 zinc finger CCCH-type)
- ZFP37 (ZFP37 zinc finger protein)
- ZFYVE27 (zinc finger FYVE-type containing 27)
- ZNF460 (zinc finger protein 460)
- ZNF655 (zinc finger protein 655)
- ZSCAN32 (zinc finger and SCAN domain containing 32)
- ZYX (zyxin)

Down-regulated or lower (145):
CERK, ARMC5, F10, FZD1, FBXL15, CCNDBP1, PRMT2, TIPE1, AMACR, FBXL6, TCEA2, PIK3CD, NPNT, CABLES2, FSD1L, CYBA, SGCB, BMP4, FBXW5, ABCC5, CLN8, RCAN3, SEMA3C, NCAM1, RAB3A,
FBXL16, DUOX1, ISYNA1, DNAH12, SIVA1, PRSS23, TSPAN3, RCAN1, TCTN3, ADGRG1, MFAP3L, KCNAB2, WLS, FBXL2, ISCA2, ALKBH5, COL14A1, KIF20A, HOXA7, L1CAM, ASIC1, GPRC5B, BCL6, SESTD1, TST,
RHOD, IPMK, RETSAT, CDK6, KITLG, CLK4, ASAP3, NAPEPLD, CREBZF, MTMR4, CCNF, PCMTD1, BLZF1, FBXO34, NTN1, APOL2, TRIM29, CDKN1B, ITM2B, EGFL7, KLHL25, BCL7B, SLC6A6, METTL17, PCSK9,
RETREG1, CCN3, SEPTIN5, MERTK, ATP6V0D1, PLCD1, REEP1, TMEM248, MYPOP, SDCBP, IL10RB, ZNF22, ZNF184, PLD1, GNAI1, ZCCHC2, CYB5D2, FUNDC2, SYN1, FOXO1, NCOA4, ZBTB38, NAA80, GABARAPL2, HACD1,
LRP10, FAM120C, CUL7, SPPL2B, ZSWIM9, PRXL2C, GLUL, RAB3C, ENTPD2, CREB3L2, ICOSLG, TP53, TGFBR3, DDB2, PPM1H, FZR1, TYK2, RCBTB1, ABLIM2, HLA-E, IFIT1, NUDT18, ESPN, KIAA0513, CTDSPL2,
DLGAP5, ARL4C, SSH2, CCDC102A, NPTXR, FBXL8, CYP1A1, MEGF6, MAN1A1, AZGP1, TTYH3, CSNK1G2, LIMCH1, DPYSL2, SELENOW, TPPP, IFIT3, CD82, ADIPOR1, FN1
